Organism: Homo sapiens
Source: Enrichr library LINCS L1000 Chem Pert Consensus Sigs
Set type: genes differentially expressed after treatment with a drug or compound
Resource: https://maayanlab.cloud/sigcom-lincs/#/Download

Up-regulated or higher (246):
PLTP, MKNK2, DTX4, SERPINA1, LRIG1, AIFM1, POGK, RCOR1, SCRN1, NPY1R, ATXN1, SMG7, AP3B1, HLA-B, FLNB, MAN2A1, ATRX, CAST, TBL1X, PGD, TXN, SLC7A1, ARG2, TATDN2, XRCC5,
RERE, CLTC, SLC19A1, TESC, STK24, HNRNPM, ZC3H4, LTA4H, WNK1, GPX3, BCR, NR2F2, FAM20B, CTNNAL1, PITRM1, CSGALNACT1, ORC1, GPI, PNOC, RGS5, DOCK4, USP6NL, CANT1, AHSA1, SFRP4,
GRIA2, ASXL2, CDK2, PFKFB3, BBOX1, E2F5, AHNAK2, NUP133, RRP1B, CDH6, FSTL1, ARID5B, IQGAP1, ATP2B4, CYFIP1, PSIP1, COL5A2, SF1, TGM2, MERTK, PPP1R1A, AP3D1, IL13RA1, HSP90AA1, AFF1,
HK1, GREB1, RAPGEF2, CHD7, HSPH1, STC1, CAPN2, FBL, UFC1, BHLHE41, CASC3, HIC2, PLIN1, CD9, MYO1D, SH3BP5, ARHGAP17, CS, CNOT1, PRKDC, CRTC3, TCP1, ME2, FKBP11, LRRC59,
MCM10, PPP2R2A, ALDH18A1, SLC35F2, HSPB1, CTPS1, CRYBG1, CUX1, FOXJ3, NELL2, EHBP1, CANX, CNPY2, MKI67, GLA, KANK1, PGM1, ARHGAP32, AHNAK, ADAR, EIF5A, PDZK1, MDN1, NUP205, FNDC3B,
TIMELESS, CASK, MIEF1, ACLY, PALMD, SEC14L1, ATP5MC2, FYCO1, XBP1, KIF13B, CAPG, CERS2, BTG2, CAPRIN1, SVIL, MACF1, HOMER2, S100A10, AKR1B1, TM4SF1, CDH1, CLTB, ZC3HAV1, ECPAS, ESYT1,
ANXA5, GNAS, UCHL1, SMARCC1, ASPN, ELP1, HNRNPA1, PDCD4, FNBP1, PRDX6, TOMM22, TRIP12, B3GNT2, PHKB, HUWE1, SYNE2, HSP90AB1, MAP4K4, IRS2, TFF3, SATB2, RASGRP3, EIF4B, PRKD2, ID1,
GYG2, ITGA6, NCOR2, ABLIM1, PTK2, KCNN2, ASAP1, PODXL, ADNP, TRAF3, BAG3, XPO7, DHRS9, ODC1, SRSF1, GLUD2, PTBP1, IFRD2, GAB2, DYNC1H1, YWHAH, IRAK1, APC, SFRP1, TMEM164,
MYH9, GRB14, CPA3, ABCF1, NOTCH2, PAIP2B, EIF3A, RREB1, MYOF, SCUBE2, RPS26, MBOAT7, SMC1A, FOXJ2, TUBB2A, CCT3, TJP1, STT3A, MED24, PRRC2B, DNAJA1, HSPA4, PSMD11, JAK1, UPF2,
SON, SLC16A1, SLC47A1, DAPK1, PFKP, UBR4, DDX3X, PRDX1, VCL, NOLC1, BACH2, IMPDH2, IVNS1ABP, ATP5F1B, LARP1, PDE4D, HLA-DQA1, GPATCH8, GSPT1, ADA2, HIVEP1

Down-regulated or lower (247):
CXCL8, YPEL5, FPR1, PDGFRA, G0S2, VCAM1, LAPTM4A, RGS4, GOLT1B, NAMPT, MSMO1, BCL2A1, LYPLA1, DDIT4, SNAI2, HBD, RPIA, SPTSSA, LPAR1, ACTC1, NSL1, RND3, MMP1, TIMP3, SCRG1,
TMEM106B, LAMTOR3, ASCC3, MID1IP1, CDKN3, MTMR6, DNAJB14, UGCG, VEGFA, GOLIM4, LACTB2, PSCA, PTGS2, ICA1, CSTA, PARL, ARMCX6, CD58, SIKE1, MXRA7, ABHD17A, FUT1, KAZN, CCL21, ASS1,
COXFA4, CYP2E1, RTN2, MT3, UFM1, EIF4G1, TXNDC9, WASL, SPINK1, IGF2BP2, TDO2, IL1B, MAD2L1, SCD5, DEFA4, NDRG2, TNNT1, CYP1B1, LCN2, CENPU, GMFB, CFHR2, TAGLN, S100A8, CMC2,
CFB, MT1G, ANXA4, KDM5D, IMPA1, ATG3, RPA3, NUPR1, AHSG, SPCS3, DIO1, LBP, SKAP2, PDCD10, BIRC2, EXT1, ITGA8, ACKR3, AGT, ACTR3, GTPBP8, AZGP1, TMEM14A, MYL12B, SERPINB2,
PTGDS, RAB31, DCAF16, NNMT, TMEM50B, S100A9, TMOD1, IL1A, MMP3, UBE2W, CLEC7A, KRT23, CCL20, RBP1, SMARCD2, COL6A3, DNAJC15, CHAC1, TIPRL, C1S, GCH1, CXCL3, NMU, CIRBP, KLHDC2,
CLEC3B, MYL12A, CXCL2, EMP2, CHI3L1, CKM, RHOB, GABRP, FAM107A, TRA2B, TIMM9, SAMSN1, GADD45A, IL1RN, BCL6, AASDHPPT, IL7R, MAGT1, COX7A1, CXCL6, ADH1A, LYZ, TWIST1, EIF1AY, MT1E,
ASL, TNFAIP3, PTP4A2, CFH, SGCE, HBB, AIMP1, IFNGR1, NDFIP1, TMED5, LST1, AQP9, KCTD12, COL1A2, APOB, NDUFB5, C1R, C4BPB, ALDH1A3, TES, APOA1, MTRR, OSBPL8, CASP3, RARRES1,
SH3YL1, ALAS2, HMGB2, ADD3, ARNT2, KLF9, VTN, ROBO1, SNX6, C4BPA, CD69, CXCL5, SNX4, APOC3, CXCL1, MT1F, VAPA, SCGB2A2, GNG10, DKK1, USP14, PENK, LGALS8, SSX1, SRGN,
PYROXD1, C1D, PSMG2, TFPI, FTH1, EVI2A, PEG10, SCG5, KLHL24, SOD2, ICAM1, AP3S1, ARG1, KRAS, S100P, PTX3, COMMD8, CDK1, NUP54, EYA1, WSB1, PCP4, S100A13, HMGCL, TMT1A,
CSRP2, NXT1, ZNF91, RAB40B, AHR, CXCL13, ALCAM, PPP1R2, ISL1, LEPR, ARL4A, TSPAN5, CLU, SCAND1, TFAP2A, SIX2, RBM3, DES, SLC25A4, CD52, NTRK2, HNMT

Gene list: Homatropine-Methylbromide
